# Toloxatone

Organism: Homo sapiens
Source: Enrichr library LINCS L1000 Chem Pert Consensus Sigs
Set type: genes differentially expressed after treatment with a drug or compound
Resource: https://maayanlab.cloud/sigcom-lincs/#/Download

Up-regulated or higher (248):
PLSCR3, CTNNAL1, ABCA8, ALDH1A1, PIP5K1B, TSC22D2, S100P, PRKAR2B, FASTKD5, TGFB2, MCUR1, TNFSF10, DNAJB6, RCAN1, CIAPIN1, TIAM1, NUDT4, ZC3HAV1, TESC, KRT23, CSRP2, RCBTB2, SCGB2A1, MEOX1, PDLIM3,
S100A12, TRIM13, MUC5B, PALMD, FGFR1, DCLRE1C, MRPS27, DAXX, NKG7, CST7, TNFAIP2, SLC22A4, OGT, COL15A1, MUC5AC, SPRY2, PHLDA1, TCIM, GSTK1, NLGN4X, STXBP2, GNA11, PLLP, NR1H2, BEX1,
ZSCAN18, KIF5C, LMO2, NSA2, SORL1, TRIB3, UBE2N, DLK1, COL2A1, PDZD2, SOBP, PPP2R3C, AGT, HIC2, TARBP1, WNT5A, AMMECR1, VCAM1, DHRS9, SCGB2A2, ARID1A, EPCAM, SF3A2, GAREM1, CAPN2,
RAB21, PSAP, FCER1G, XPNPEP1, GCNT3, LEF1, DNM1L, RTCA, MTF2, NREP, DHRS2, MSL1, LETMD1, SIRT3, MIS18A, EGR1, ALDH1A3, BZW2, ID4, EGR2, NUSAP1, TSPAN13, PLK2, AIMP1, CD9,
AMDHD2, TMPRSS4, LYPD1, A2M, NDE1, NT5C2, CDH3, CD36, ENPP2, ACTA2, CTSW, TSPAN8, PSMD10, ZDHHC6, CRYBG1, FA2H, HBB, SNAP25, TMPRSS2, BUB3, PLAAT3, DYNLT3, LPL, MID1, AGR2,
GRB10, MXRA7, CNOT2, HLA-DRA, EDN3, CD74, PLIN2, CLIC5, ZNF551, IER2, TSPAN1, ID1, EIF2S3, PTER, OIP5, IL2RG, COCH, RAI14, HMGCS2, SLC38A1, PRKCA, PENK, SLPI, PEG10, SPINT1,
DHRS7, EAF2, EYA2, MGLL, ABCC5, TNNT1, TAF9B, CD27, SORBS1, MXI1, PGLS, DHDDS, SPRR3, GALNT6, ZFC3H1, RGS10, MAP7, CD44, ATG14, GLUL, SEMA3B, CCL5, PPARG, EPB41L4B, ZNF91,
MAGEA6, MTCL1, BMP2, SPON2, EEF1A2, LOX, ZFP36L2, CES1, SLC2A10, CAMK2N1, AQP1, TRIM8, MSMB, SFRP1, CRISP3, SQOR, SLC26A2, TRIB2, XBP1, NUCKS1, TBX3, SEMA6A, GALNT7, GPC3, FABP4,
ADRB2, MT1X, PRKCQ, C2CD2, ATF3, HSD11B2, CD3D, CHD1, KIF5B, ZBTB35, MEIS1, MNAT1, CALB1, SPRY4, CD8A, SPP1, RBP4, MAL, PI3, GZMA, S100A9, SEL1L3, BAMBI, ZNF12, WEE1,
MAGEA3, RPS6KA1, GOLM1, TJP3, DENND1B, DHRS11, STATH, MMD, RELN, COG7, LEPROT, ANOS1, SCAF4, IL7R, VIPR1, COQ8A, SOD1, CH25H, GLTP, OXA1L, BTG1, LYZ, AIDA

Down-regulated or lower (245):
UCHL3, PLD3, ODC1, DST, ZC3H13, CYFIP1, TM4SF4, GNAO1, NSG1, DCLK1, EDF1, TNFRSF10B, TNS3, HERPUD1, ANGPTL4, PSD3, NEU1, LAMB3, PRPF4, HOXB2, G6PD, SESN1, LAPTM4B, CD200, ATP2B4,
LAIR1, GAS6, UBA1, CD38, DCT, AREG, NUDCD3, MAMLD1, SLC46A3, C3AR1, FOS, RAI2, DPM3, MAPKAPK2, CSTA, PAK3, MYO5A, REG1A, ENO1, NEFH, RTN2, TLR4, HOPX, S100A10, LUM,
ITGB5, NT5E, LIPG, ABCB6, TCF12, COMP, SLC43A3, PLOD2, TSC22D1, NAXD, DUSP1, DEGS1, IGLL1, WASF1, CYP1B1, LOXL1, DYRK3, ABAT, CHMP7, SPATS2L, SELENOP, IGSF3, TUBGCP3, TFPI2, CXCL8,
GPER1, RRAS, STOM, MTMR6, NBPF10, UBE2Z, HOXB7, EIF5B, CSK, DCN, GBP2, EFR3A, COBLL1, FOLR1, ATP6V1D, FKBP2, ST3GAL5, IL1RAP, CRABP2, HSPA1A, LMO3, CD99, SCN3A, CCDC92, DEPP1,
CHI3L1, CAV1, NOTCH2, AHNAK, ANPEP, C2, SLC7A5, AKT3, RAB38, ZMYM2, MRPS2, CCNB2, EREG, AHNAK2, CKAP4, FADS2, CLEC3B, ANKRD10, ID2, ANXA4, CLTB, RUBCNL, PLXNA1, CD40, SFTPD,
GALNT11, DUSP11, OLFML2A, SSBP2, MFAP5, UBE2L6, ATP11B, NUDT11, HLA-DQB1, IFI6, NFKB1, TXN, ACVR1, SPEN, IDH2, IMPA1, FAM234B, CAV2, TES, IRX5, PTPRK, CCL18, IPO13, NOTCH2NLA, MINDY1,
MLLT3, CXCL2, NID2, KIAA0753, COXFA4L2, DMXL2, STON1, EMP1, PPIC, PRDX4, ADH5, PPP1R3C, ITM2A, FLRT3, JADE2, STX7, STC1, SERPINB5, MTMR1, SDC4, OLFM4, EMP3, CD320, CCN5, THBS2,
ADARB1, NXN, KIF1A, SNX10, MBTPS1, BCHE, CXCL10, TBC1D9B, SELL, FCMR, SHOX2, WDR7, PDLIM1, GSTA4, SLC39A14, NCKAP1L, CFB, MAGED1, GSTP1, SST, STK3, WNT5B, PHACTR1, FBXL2, CXCL1,
CCN3, PIK3CD, DPYD, TM4SF1, CST6, PKM, VSIG4, CAVIN3, DAPK1, SLC5A6, HS3ST2, RELB, CERS6, IFI27, PLAGL1, ALOX15B, KDM5A, MAPT, GJA1, GALNT14, DSP, MAF, PER1, VKORC1, STS,
KCNJ2, ADIPOR2, ADAMTS1, TMPRSS3, FAM3C, KCND3, TSPYL5, PCP4, TIMP1, ISG15, POLR1C, SARAF, MMP7, SFTPB, KRT7, IFIT1, SPECC1L, MAGI2, CREG1, AOX1
